# CPC015 MCF7 6H-clomiphene citrate (z,e)-10.0

Organism: Homo sapiens
Source: Enrichr library LINCS L1000 Chem Pert
Set type: genes differentially expressed after treatment with a drug or compound
Resource: https://clue.io/

Up-regulated or higher (4):
IFT81, PRPF4, TAPBPL, TJAP1

Down-regulated or lower (5):
- ANGPT2 (angiopoietin 2)
- ARTN (artemin)
- CD58 (CD58 molecule)
- EIF2B3 (eukaryotic translation initiation factor 2B subunit gamma)
- ZNF787 (zinc finger protein 787)
